Perturb_17547_KD_STAT3/HMGN5_SRP354633
Homo sapiens, Harmonizome dataset PerturbAtlas Signatures of Differentially Expressed Genes for Gene Perturbations

KD perturbation targeting STAT3/HMGN5 in triple-negative breast cancer cell MDA-MB-231 cell line (Study accession: SRP354633) (PerturbAtlas)

Set type: gene perturbation
Association: gene-gene perturbation associations by differential expression of gene A following perturbation of gene B
Measurement: gene expression by RNA-seq

Increased expression (100):
- EIF4G2 (eukaryotic translation initiation factor 4 gamma 2)
- NRAS (NRAS proto-oncogene, GTPase)
- PPP1R18 (protein phosphatase 1 regulatory subunit 18)
- GBF1 (golgi brefeldin A resistant guanine nucleotide exchange factor 1)
- KPNB1 (karyopherin subunit beta 1)
- SON (SON DNA and RNA binding protein)
- EHD1 (EH domain containing 1)
- PDIA4 (protein disulfide isomerase family A member 4)
- PDIA3 (protein disulfide isomerase family A member 3)
- PRMT1 (protein arginine methyltransferase 1)
- DDB1 (damage specific DNA binding protein 1)
- SQSTM1 (sequestosome 1)
- LRRC59 (leucine rich repeat containing 59)
- AP3D1 (adaptor related protein complex 3 subunit delta 1)
- EIF4G1 (eukaryotic translation initiation factor 4 gamma 1)
- ATF4 (activating transcription factor 4)
- GFPT1 (glutamine--fructose-6-phosphate transaminase 1)
- HERPUD1 (homocysteine inducible ER protein with ubiquitin like domain 1)
- SLC39A7 (solute carrier family 39 member 7)
- PLEKHB2 (pleckstrin homology domain containing B2)
- SEC13 (SEC13 homolog, nuclear pore and COPII component)
- FLII (FLII actin remodeling protein)
- CCT3 (chaperonin containing TCP1 subunit 3)
- EIF5A (eukaryotic translation initiation factor 5A)
- MTDH (metadherin)
- RNH1 (ribonuclease/angiogenin inhibitor 1)
- GDF15 (growth differentiation factor 15)
- PPP2R1A (protein phosphatase 2 scaffold subunit Aalpha)
- XRN2 (5'-3' exoribonuclease 2)
- SRPRA (SRP receptor subunit alpha)
- TXNRD1 (thioredoxin reductase 1)
- HSPA5 (heat shock protein family A (Hsp70) member 5)
- HSPA9 (heat shock protein family A (Hsp70) member 9)
- HSPA8 (heat shock protein family A (Hsp70) member 8)
- SF3B2 (splicing factor 3b subunit 2)
- DUSP5 (dual specificity phosphatase 5)
- BAZ2A (bromodomain adjacent to zinc finger domain 2A)
- ARF4 (ARF GTPase 4)
- CSDE1 (cold shock domain containing E1)
- SUPT6H (SPT6 homolog, histone chaperone and transcription elongation factor)
- KDELR2 (KDEL endoplasmic reticulum protein retention receptor 2)
- GOLGA2 (golgin A2)
- GOLGA3 (golgin A3)
- STK40 (serine/threonine kinase 40)
- NUCLEOLIN (nucleolin multifunctional protein)
- FRMD6 (FERM domain containing 6)
- PPP1R15A (protein phosphatase 1 regulatory subunit 15A)
- CLTC (clathrin heavy chain)
- FOSL1 (FOS like 1, AP-1 transcription factor subunit)
- MGAT4B (alpha-1,3-mannosyl-glycoprotein 4-beta-N-acetylglucosaminyltransferase B)
- IGF2R (insulin like growth factor 2 receptor)
- NFKB2 (nuclear factor kappa B subunit 2)
- RANGAP1 (Ran GTPase activating protein 1)
- SSR2 (signal sequence receptor subunit 2)
- SSR3 (signal sequence receptor subunit 3)
- HM13 (histocompatibility minor 13)
- TMED5 (transmembrane p24 trafficking protein 5)
- TMED9 (transmembrane p24 trafficking protein 9)
- FASN (fatty acid synthase)
- RPL5 (ribosomal protein L5)
- KLF6 (KLF transcription factor 6)
- TUG1 (taurine up-regulated 1)
- XBP1 (X-box binding protein 1)
- MKNK2 (MAPK interacting serine/threonine kinase 2)
- PTPN11 (protein tyrosine phosphatase non-receptor type 11)
- SEC61A1 (SEC61 translocon subunit alpha 1)
- ILF2 (interleukin enhancer binding factor 2)
- CDC37 (cell division cycle 37, HSP90 cochaperone)
- XRCC5 (X-ray repair cross complementing 5)
- FTL (ferritin light chain)
- CALR (calreticulin)
- SLC38A2 (solute carrier family 38 member 2)
- BLTP2 (bridge-like lipid transfer protein family member 2)
- PPIB (peptidylprolyl isomerase B)
- KLHL5 (kelch like family member 5)
- PSMD2 (proteasome 26S subunit ubiquitin receptor, non-ATPase 2)
- HYOU1 (hypoxia up-regulated 1)
- DDAH1 (dimethylarginine dimethylaminohydrolase 1)
- COPB1 (coat protein complex I subunit beta 1)
- NOLC1 (nucleolar and coiled-body phosphoprotein 1)
- SEC16A (SEC16 homolog A, endoplasmic reticulum export factor)
- SETD5 (SET domain containing 5)
- P4HB (prolyl 4-hydroxylase subunit beta)
- ATP2A2 (ATPase sarcoplasmic/endoplasmic reticulum Ca2+ transporting 2)
- VCP (valosin containing protein)
- ZFAND3 (zinc finger AN1-type containing 3)
- GCN1 (GCN1 activator of EIF2AK4)
- CCNI (cyclin I)
- SEC31A (SEC31 homolog A, COPII component)
- STT3A (STT3 oligosaccharyltransferase complex catalytic subunit A)
- TXNIP (thioredoxin interacting protein)
- BRD2 (bromodomain containing 2)
- PEG10 (paternally expressed 10)
- TM9SF2 (transmembrane 9 superfamily member 2)
- HDLBP (high density lipoprotein binding protein)
- KARS1 (lysyl-tRNA synthetase 1)
- UBAP2L (ubiquitin associated protein 2 like)
- LTAP1 (lipid transport auxiliary protein 1)
- PTBP1 (polypyrimidine tract binding protein 1)
- DDX21 (DExD-box helicase 21)

Decreased expression (100):
- ATP2A3 (ATPase sarcoplasmic/endoplasmic reticulum Ca2+ transporting 3)
- FBLN7 (fibulin 7)
- GJB2 (gap junction protein beta 2)
- RUNDC3B (RUN domain containing 3B)
- ADAMTS7 (ADAM metallopeptidase with thrombospondin type 1 motif 7)
- CDH5 (cadherin 5)
- TNFRSF13C (TNF receptor superfamily member 13C)
- KIRREL3 (kirre like nephrin family adhesion molecule 3)
- CDA (cytidine deaminase)
- LDHD (lactate dehydrogenase D)
- CAMK4 (calcium/calmodulin dependent protein kinase IV)
- FGFR3 (fibroblast growth factor receptor 3)
- TRPV2 (transient receptor potential cation channel subfamily V member 2)
- HAS2 (hyaluronan synthase 2)
- BMP6 (bone morphogenetic protein 6)
- GRIN2D (glutamate ionotropic receptor NMDA type subunit 2D)
- IL2RB (interleukin 2 receptor subunit beta)
- NT5M (5',3'-nucleotidase, mitochondrial)
- C1R (complement C1r)
- SHH (sonic hedgehog signaling molecule)
- TTLL1 (TTL family tubulin polyglutamylase complex subunit L1)
- PSCA (prostate stem cell antigen)
- CA11 (carbonic anhydrase 11 (inactive))
- PER3 (period circadian regulator 3)
- RTKN2 (rhotekin 2)
- SRPX2 (sushi repeat containing protein X-linked 2)
- SPA17 (sperm autoantigenic protein 17)
- PTK2B (protein tyrosine kinase 2 beta)
- AMOT (angiomotin)
- LAMA3 (laminin subunit alpha 3)
- SERPINA1 (serpin family A member 1)
- RASD2 (RASD family member 2)
- HR (HR lysine demethylase and nuclear receptor corepressor)
- GIPR (gastric inhibitory polypeptide receptor)
- SH2D2A (SH2 domain containing 2A)
- PTH1R (parathyroid hormone 1 receptor)
- C5 (complement C5)
- CYP2S1 (cytochrome P450 family 2 subfamily S member 1)
- TMEM178A (transmembrane protein 178A)
- SECTM1 (secreted and transmembrane 1)
- GGT7 (gamma-glutamyltransferase 7)
- TLE2 (TLE family member 2, transcriptional corepressor)
- SCN4A (sodium voltage-gated channel alpha subunit 4)
- COL6A3 (collagen type VI alpha 3 chain)
- L1CAM (L1 cell adhesion molecule)
- SLCO4A1 (solute carrier organic anion transporter family member 4A1)
- C1QL1 (complement C1q like 1)
- UTS2 (urotensin 2)
- PLB1 (phospholipase B1)
- STAT4 (signal transducer and activator of transcription 4)
- ITGAX (integrin subunit alpha X)
- OSCAR (osteoclast associated Ig-like receptor)
- ZC3H6 (zinc finger CCCH-type containing 6)
- TNFRSF25 (TNF receptor superfamily member 25)
- POU6F1 (POU class 6 homeobox 1)
- NEGR1 (neuronal growth regulator 1)
- CALB2 (calbindin 2)
- OTUB2 (OTU deubiquitinase, ubiquitin aldehyde binding 2)
- CALHM3 (calcium homeostasis modulator 3)
- JAK3 (Janus kinase 3)
- ADGRA2 (adhesion G protein-coupled receptor A2)
- CHSY3 (chondroitin sulfate synthase 3)
- CYP24A1 (cytochrome P450 family 24 subfamily A member 1)
- MDGA1 (MAM domain containing glycosylphosphatidylinositol anchor 1)
- FHOD3 (formin homology 2 domain containing 3)
- PDE11A (phosphodiesterase 11A)
- TRNP1 (TMF1 regulated nuclear protein 1)
- ADAM11 (ADAM metallopeptidase domain 11)
- CCNA1 (cyclin A1)
- ADAP1 (ArfGAP with dual PH domains 1)
- RAPGEF5 (Rap guanine nucleotide exchange factor 5)
- TRIM9 (tripartite motif containing 9)
- SLC22A31 (solute carrier family 22 member 31)
- SCNN1D (sodium channel epithelial 1 subunit delta)
- CST7 (cystatin F)
- PREX1 (phosphatidylinositol-3,4,5-trisphosphate dependent Rac exchange factor 1)
- PSTPIP2 (proline-serine-threonine phosphatase interacting protein 2)
- NRG2 (neuregulin 2)
- TCF7 (transcription factor 7)
- RUMY2 (RUMY family member 2)
- RUMY1 (regulator of UNG2 and MKLN1 interacting yippee protein 1)
- SNAI2 (snail family transcriptional repressor 2)
- LCK (LCK proto-oncogene, Src family tyrosine kinase)
- OLFML2A (olfactomedin like 2A)
- ANG (angiogenin)
- SLC2A10 (solute carrier family 2 member 10)
- PRCD (photoreceptor disc component)
- NTNG2 (netrin G2)
- VPS37D (VPS37D subunit of ESCRT-I)
- PHLDA3 (pleckstrin homology like domain family A member 3)
- CRABP2 (cellular retinoic acid binding protein 2)
- CCDC88B (coiled-coil and HOOK domain protein 88B)
- HS3ST1 (heparan sulfate-glucosamine 3-sulfotransferase 1)
- MPZL2 (myelin protein zero like 2)
- FEZF1 (FEZ family zinc finger 1)
- RORB (RAR related orphan receptor B)
- SNN (stannin)
- ZNF385B (zinc finger protein 385B)
- TBXAS1 (thromboxane A synthase 1)
- ZC4H2 (zinc finger C4H2-type containing)
